# tanespimycin-5919

Organism: Homo sapiens
Source: Harmonizome dataset CMAP Signatures of Differentially Expressed Genes for Small Molecules
Set type: small molecule perturbation
Association: gene-small molecule associations by differential expression of gene following small molecule perturbation
Measurement: gene expression by microarray

Increased expression (99):
- PDE12 (phosphodiesterase 12)
- HOXC11 (homeobox C11)
- LRRK1 (leucine rich repeat kinase 1)
- FBN2 (fibrillin 2)
- HSPH1 (heat shock protein family H (Hsp110) member 1)
- PRDM2 (PR/SET domain 2)
- IL7R (interleukin 7 receptor)
- SERPINH1 (serpin family H member 1)
- RFPL2 (ret finger protein like 2)
- ABL2 (ABL proto-oncogene 2, non-receptor tyrosine kinase)
- ATP6V0A2 (ATPase H+ transporting V0 subunit a2)
- ZBTB7A (zinc finger and BTB domain containing 7A)
- ALOXE3 (arachidonate epidermal lipoxygenase 3)
- CACYBP (calcyclin binding protein)
- ITK (IL2 inducible T cell kinase)
- DHRS9 (dehydrogenase/reductase 9)
- DOCK6 (dedicator of cytokinesis 6)
- SLC24A1 (solute carrier family 24 member 1)
- HNRNPD (heterogeneous nuclear ribonucleoprotein D)
- CHRNB1 (cholinergic receptor nicotinic beta 1 subunit)
- PDE4B (phosphodiesterase 4B)
- CASP4 (caspase 4)
- CHRNA9 (cholinergic receptor nicotinic alpha 9 subunit)
- KRT19P2 (keratin 19 pseudogene 2)
- ZNF589 (zinc finger protein 589)
- TRIM14 (tripartite motif containing 14)
- LMTK2 (lemur tail kinase 2)
- GIMAP5 (GTPase, IMAP family member 5)
- IL11 (interleukin 11)
- EXOC6B (exocyst complex component 6B)
- CDK18 (cyclin dependent kinase 18)
- STAG3 (STAG3 cohesin complex component)
- P4HA2 (prolyl 4-hydroxylase subunit alpha 2)
- PDZD2 (PDZ domain containing 2)
- NOX1 (NADPH oxidase 1)
- FKBP4 (FKBP prolyl isomerase 4)
- SGK2 (serum/glucocorticoid regulated kinase 2)
- PGPEP1 (pyroglutamyl-peptidase I)
- ZNF767P (zinc finger family member 767, pseudogene)
- SNAP23 (synaptosome associated protein 23)
- HSPA6 (heat shock protein family A (Hsp70) member 6)
- CNNM2 (cyclin and CBS domain divalent metal cation transport mediator 2)
- STOML1 (stomatin like 1)
- DNAJB12 (DnaJ heat shock protein family (Hsp40) member B12)
- TGFB2 (transforming growth factor beta 2)
- ALOX12P2 (arachidonate 12-lipoxygenase pseudogene 2)
- ELK4 (ETS transcription factor ELK4)
- ALDH6A1 (aldehyde dehydrogenase 6 family member A1)
- PDE4D (phosphodiesterase 4D)
- DGKE (diacylglycerol kinase epsilon)
- S1PR1 (sphingosine-1-phosphate receptor 1)
- MEF2D (myocyte enhancer factor 2D)
- SLC7A8 (solute carrier family 7 member 8)
- LIMD2 (LIM domain containing 2)
- DOK1 (docking protein 1)
- HOXC4 (homeobox C4)
- ZNF76 (zinc finger protein 76)
- AKR7A3 (aldo-keto reductase family 7 member A3)
- FBXO41 (F-box protein 41)
- DAZAP2 (DAZ associated protein 2)
- TCEAL2 (transcription elongation factor A like 2)
- NNMT (nicotinamide N-methyltransferase)
- CXCL3 (C-X-C motif chemokine ligand 3)
- AFAP1 (actin filament associated protein 1)
- GABARAPL1 (GABA type A receptor associated protein like 1)
- DIDO1 (death inducer-obliterator 1)
- CCDC71 (coiled-coil domain containing 71)
- HSPA4L (heat shock protein family A (Hsp70) member 4 like)
- ARHGEF10L (Rho guanine nucleotide exchange factor 10 like)
- SELPLG (selectin P ligand)
- ZNF236 (zinc finger protein 236)
- SH2D3A (SH2 domain containing 3A)
- RUNX1 (RUNX family transcription factor 1)
- CAMK2G (calcium/calmodulin dependent protein kinase II gamma)
- BTN3A1 (butyrophilin subfamily 3 member A1)
- IFT70A (intraflagellar transport 70A)
- SOX15 (SRY-box transcription factor 15)
- POU3F4 (POU class 3 homeobox 4)
- OTOR (otoraplin)
- CD34 (CD34 molecule)
- IFT38 (intraflagellar transport 38)
- MAGEF1 (MAGE family member F1)
- ELP1 (elongator acetyltransferase complex subunit 1)
- OXTR (oxytocin receptor)
- HSPB1 (heat shock protein family B (small) member 1)
- PDE4DIP (phosphodiesterase 4D interacting protein)
- TRIM3 (tripartite motif containing 3)
- CFAP45 (cilia and flagella associated protein 45)
- HPS1 (HPS1 biogenesis of lysosomal organelles complex 3 subunit 1)
- ADAM12 (ADAM metallopeptidase domain 12)
- TGM2 (transglutaminase 2)
- UNC45A (unc-45 myosin chaperone A)
- FSCN3 (fascin actin-bundling protein 3)
- CDH10 (cadherin 10)
- GGA3 (golgi associated, gamma adaptin ear containing, ARF binding protein 3)
- TOM1 (target of myb1 membrane trafficking protein)
- MRTFA (myocardin related transcription factor A)
- ARG2 (arginase 2)
- PGF (placental growth factor)

Decreased expression (99):
ADAM15, AK5, ANKRD36B, ARHGEF26, BAAT, BCL11B, BRINP2, C22orf46P, CATR1, CCNE2, CD82, CDK20, CDKN1A, CDT1, CFAP44, CGREF1, CLMN, CLUHP3, CSTF3, CUZD1, CWF19L1, DLK2, DOCK3, DTL, E2F1,
E2F8, ERCC5, ERN2, EXO5, FAAP24, FAM120C, FBXO46, GBX2, GDF5, GPR68, GRTP1, GUCA1B, H2AC11, H3C8, HIVEP3, HNRNPA3P1, IQSEC2, KL, KLF13, KMT5A, LOC202181, LOC257152, LSM14B, LY96, MBL1P,
MCM10, MED31, MEGF8, MNX1, MOCS3, NME5, NOL10, NRTN, NSUN6, OAS3, OCLN, OR1D2, OXCT2, PACSIN3, PCOTH, PEX26, PGGHG, PLA2G10, PLEKHB1, PPP1R9A, PRF1, PRR15L, PTCH2, RELB, RNF170,
RPP25, SEMA3E, SERPINB2, SLC22A4, SLC29A2, SMPDL3B, SPAG4, SRGAP2, SYNE3, SYT17, THNSL2, TIPIN, TRAC, TRANK1, UGT2B28, USP20, VGF, ZNF358, ZNF428, ZNF432, ZNF480, ZNF529, ZNF573, ZNF816
